Organism: Homo sapiens
Source: Enrichr library L1000 Kinase and GPCR Perturbations
Set type: genes differentially expressed after knockdown, knockout, mutation or overexpression of the named gene
Resource: https://clue.io/

Up-regulated or higher (300):
CAPN11, ZNF214, AAK1, PPP3CA, SLC5A7, PDE6C, ADRA1A, SSTR4, PDYN, JPH2, ZNF335, DIAPH2-AS1, GPR25, KIAA0319, KIAA0087, MACO1, PRDM1, RGS14, SF3A3, OR11A1, PIWIL1, CRACDL, ADGRV1, TTYH1, ERMAP,
NTRK3, CRYGA, HOXA6, RFX1, FEZ2, TACR3, RNF126P1, RARB, PSME4, TEX14, EXOSC1, DENND5B, CNR1, OMP, GSC2, HCN4, ATP2B3, DRD1, CDH22, PCSK5, DRD4, INSL3, SRP72, PPY, NCLN,
OR2J2, CHRNA4, ZNF770, ZNF695, TRPC5, TCP10L, ZNF556, IFNA1, CHRNG, WAPL, ARL2BP, NTN3, CHRND, DRD2, ABCD2, MAP1A, FRMPD1, FKRP, OR2J3, ITGA2B, EIF2AK3, TMEM214, GLRA1, GPR135, IFNA2,
C1orf50, CTAGE1, HEXA-AS1, NDUFAF7, LOC100127886, SP4, RAD54L2, DGKE, FBXO4, ACOXL, OPRM1, FBXO21, OSGIN2, SLC25A42, SRD5A3, SLC9A1, MAST2, ARHGEF11, MATN1, SBNO1, TSC22D2, ANGEL1, SPRED2, TIGD6, LRRN2,
SLC25A6, SMR3A, CCDC82, LRRC14, ADCY10, EEF2, CEMP1, IMPG1, PMFBP1, CCAR2, GPATCH2L, GABRR1, SHH, SMG7-AS1, NRDE2, ADRB1, POLR2A, NPEPPS, HR44, CELA2A, BPNT1, ASCL2, TEX28, EXO5, PANK4,
SCN2B, GNRHR, MAPK4, R3HDM1, SLC22A11, OR1G1, ZNF780B, LGALS13, ZPR1P1, NOP14-AS1, OR7A17, OR3A1, PRO2012, TRMT44, CABYR, PDPK1, KIF26B, SCAF8, RBMY2FP, IFT140, FSHR, NDST3, TAS2R9, RGS6, BNC1,
PRO2964, GFPT1, GAD2, TNP2, TLL2, CYP2U1, PVT1, HOXA7, EEF1AKMT2, MC3R, PIK3R4, DCC, LAMA2, CNGB1, LPAL2, BUB1, USP12, IFNA5, MED25, KRTAP1-3, OPA1, MPIG6B, SNTG2, ELMO2, PTTG2,
OBP2A, SCN8A, HNRNPA2B1, SLC48A1, LINC00588, HCN2, MLL4, TONSL, LTC4S, SLC9A7, DIAPH3, CDKL5, GRIN2B, PKD2L2, HCG4B, NCKIPSD, PRDM11, LCOR, TSBP1, PRAMEF12, ASIC3, SAFB2, SPICE1, G6PC2, CNOT4,
ITGB1, SLCO1A2, ZNF668, DMC1, GP5, PDE10A, FOXC2, LHCGR, ZBTB7A, ADCY9, DUX4L8, MTMR7, TRPC3, NPPC, SP2, COX6C, ESRRB, SEMA3D, TRPC2, FGF8, GP9, SCN11A, CDK5R2, HERC3, TLL1,
AKAP5, CYP19A1, GUCY1A2, MAGT1, PRRG3, CDC14A, FAM13C, RNF6, RASGRF1, SNTB2, STIM1, TMLHE, CHRNB4, PHTF1, PAIP1, ZNF81, FRMPD4, IRGC, ZNF235, NOX3, BMP8B, KLHL4, RBM34, LMTK2, EXOC6B,
MTUS2, CERNA1, CREBBP, NMUR1, PRMT8, TECTA, BRDT, CLOCK, KRT19P2, CCDC88C, CNKSR2, MED14, KHDRBS2, MYO7B, CCDC121, FBXW10B, GHRHR, AFF2, GNAT3, GPR6, RNF8, POU3F3, ASCL3, SP3P, GSTK1,
ZNF80, EFNA2, KCNQ4, DNAAF8, GRM7, HPCA, HCRT, RYR2, RPS6KA6, INSRR, HRH4, ASTN1, DAG1, BTG4, NOVA2, CUZD1, BTBD7, NAGLU, GRK4, CFAP68, KCNB2, ST3GAL2, CAMK2B, FOXD2, NEU2

Down-regulated or lower (300):
KLF15 PBOV1 IFNA16 BMP3 STAMBPL1 LOC80054 PICALM H1-6 TUBGCP2 CD24 FGF21 GGTLC2 ANK1 PCDHGB6 OR2S2 RPS3A PARN NR2F6 FASTK RPL10A TEAD3 MAPK8 VPS26C CCZ1 GRIP2
MASP1 SSUH2 GSN-AS1 IFT56 ALDH5A1 ABRAXAS2 PACSIN3 ADRB3 PABPC1 MAGOH2P USH2A TFAP4 DUOX1 EDA LOC100130331 MT2A LOC729799 LINC00474 CEP41 CD209 BTN2A3P ZNF197 TMCO1 CASP5 SCNN1G
INVS NECAP2 DAB1 OR2B6 OR1D2 CRYZL1 VPS50 LMAN1L GRK2 SLC4A5 NEURL1 SCTR CCT8 EPM2A MMS19 TM4SF5 IL25 ZNF324B ART1 IFNA10 HLA-DQB2 NKIRAS2 TRPC7 TRIM10 VPS16
CDHR2 KLF8 CELF1 OR1F1 HNF1B NFATC4 C13ORF41 PDGFB LOC100287483 OR12D2 UCP1 MYEF2 RPL29 SDR39U1 KIR2DS3 OR7C1 DCTN3 FOXL1 ARFGAP2 DENND6B CRYGD TSPY1 MADCAM1 TMC7 UBE2D4
PSMD4 RPS2 NAT10 RCVRN IFNA4 FN3K GNAT1 USP49 MT1X BUD31 DGCR11 ZDHHC6 XIST SIGLEC6 SLC24A1 IL2 CPN1 ZNF154 FARSA SCAND2P PADI1 PRDX2 UCN MST1L MYT1
MINAR1 SLC19A4P DKFZP434A062 OTOF UCP3 ZBTB7B MYL3 CREG1 ZNF202 TBC1D22A WDR46 RFX3 KHK CEACAM3 BCO1 NEU3 TTC22 BRF2 TIAL1 PFKFB4 IFNA17 RNF121 CASP10 FMO5 ABCG5
ADAMTSL4 PHLDB1 SLC49A3 PEX16 STAT5B SLC52A1 ZKSCAN3 MIP BTC GRPR DCUN1D2 EPB41 ACTR1A ZNF3 TAF1 IL36R INHBC HDAC11 PTPRJ PRODH2 DOC2B UNC45A ACTG1 NUP85 NGDN
ZNF280A SLC22A2 KCNAB3 ZIC4 DDX49 SIRPB1 AP1AR SLC39A2 SCIN PCDHGB5 CHST5 RTF2 USP27X TACR2 TACR1 ZNF134 FAM106A NUDT7 RPL5 AKIRIN2-AS1 AQP2 ADAM20 PPIAL4A AGPAT3 TRPV5
KIR3DL1 CLASP2 HIF1AN KRT18 GART FRAT1 AGTR2 TADA2A ADCYAP1R1 CBL SNX13 KCNJ5 MYOM1 TAFAZZIN VENTXP1 RDH8 ALDOB ARK2N KIR2DL1 H2AC15 TAS2R7 TEP1 STAT2 DNPEP BTNL2
TPD52L2 INE1 ATXN8OS ANKRD40CL SCUBE3 TMPRSS15 NPHP1 ARFRP1 FEM1B ADPRH TBX6 IFNA7 SNX17 ACP1 GDF5 MYL10 DDR1-DT RPL13A NOX5 HOXC8 KIR3DL3 MAP4K5 RPS16 TTTY2 CEACAM4
HYDIN MEPE BTRC FLT1 VAMP5 PCDHA9 CRCP MIA2 TRBC2 NOS1 NPRL2 ZNF518A LOC730227 NXPH4 SFT2D2 IRS4 RBP3 RIPPLY3 HNF4G TRMT61A SIGLEC7 UBA52 SOX4 SLC3A2 PBRM1
GSTCD TTC38 PLSCR2 BRD7P3 STX7 SLC18A1 OR7A10 MORC1 PGPEP1 DUSP9 MEP1B RPL12 PHAF1 PCDHB11 ZNF79 IMPG2 DYM COASY HOXC11 CASQ1 OR5I1 GADD45GIP1 ASL CRABP2 POLR2I

Gene list: MAPKAPK2 knockdown 96h MCF7
